# MCF7 TAK-901 100NM 24H

Organism: Homo sapiens
Source: Enrichr library Sciplex Drug Perturbation Signatures 2025
Set type: genes differentially expressed after treatment with a drug or compound
Resource: https://jaspar.elixir.no/

Up-regulated or higher (498):
DSPP, B4GALT1, CAPN9, THOC2, PNPLA8, PRCC, DENND4A, ULK1, RALGAPA1, MLPH, TMEM165, CLIP1, RABEP1, PTPRK, ITSN2, RB1CC1, RAB10, PAN3, RAB11FIP1, TADA3, RGS22, UNC13B, BCL2, NR3C1, PKN2,
CHPF, MSI2, ATXN1, BASP1, MTSS1, RPL9, UBAC2, SRGAP1, SGMS1, USP34, UBE2B, PEX7, ATRNL1, JMJD1C, MTMR12, BCL2L1, TLK2, HID1, FRYL, TASOR2, PRSS23, RUNX1, TAB3, TENM3, TPM1,
FZR1, LYPD6B, NRIP1, KCNK5, SENP5, STAT3, RAPGEF2, ABHD17C, FBXL20, DPM1, UBXN2A, SPOP, PPP2R2A, MORC3, AKAP10, LARP1B, PBX1, CLU, PER2, ENSA, LDLR, HP1BP3, SLC25A36, AFF1, ATRX,
EPB41, TAX1BP1, ERBB3, FAM107B, GNAI2, WIPF1, PTPN21, AOPEP, ITPR2, RPL19, SMIM14, SOS2, EIF2AK3, BAZ2B, TRIP12, MAP4K3, NEK7, PODXL, BMPR1B, LCORL, SLC26A2, CLDN7, CCDC47, FBXO38, ELAPOR1,
BTAF1, DEPTOR, ETFA, RYBP, SQSTM1, NOS1AP, RERE, BLTP2, CEMIP2, LARGE1, RABGAP1, REEP3, FAM222B, VIRMA, TOR1AIP1, SGPP1, EVL, DNASE1L1, SETD5, HECTD2, GULP1, SPTLC2, PGPEP1, TM9SF3, MGLL,
PPM1D, KATNIP, STX16, ATG7, NAV1, TRIQK, SLC12A2, GREB1, DCAF4, R3HDM2, ARB2A, INO80, ARHGAP24, TBC1D9, ELOVL2, WWTR1, DSCAM, N4BP2L2, GOLGB1, TDP1, PDLIM1, PDIA3, ZBTB10, LMNA, DNM1L,
TOM1L1, ZBTB1, EPB41L5, NT5C2, NMD3, TRPS1, SLC38A1, KCNK6, NAMPT, DLG5, NUFIP2, EXOSC1, SLC35D4, SARS2, RNF149, PRKCH, EPN1, HIF1A, BCAS1, CTSA, SAMD12, FOS, CLDN3, PPM1A, PAWR,
RSRP1, KDM5A, MEIS1, ITPRID2, REPS1, SIK3, CALCR, H3C4, DUSP16, XBP1, STC2, REEP5, RPL18, IFT52, CELSR2, SECISBP2L, PPM1K, INTS2, RGS6, ISG20, XPR1, KAT2B, FREM2, SMARCC1, CLDN4,
PKP4, ZNRF1, BCAS3, RNF10, NEDD9, JAK2, GSK3B, DNAJB6, PRAG1, ABHD12, TMOD3, RAB3GAP2, UBE2E2, PTPRG, CMIP, MYOF, SPAG9, TPCN1, OSBPL10, TXNRD1, DTNA, FLII, DOCK8, TIPARP, NAA25,
FNBP1, STARD13, COG3, RMND1, GARRE1, TPM4, ERRFI1, CREM, SDC4, ARHGAP5, ARIH1, MBOAT1, OBSL1, B2M, VGLL4, PPP4R1, TOP1, CD59, SYTL2, KLF6, ZNHIT1, MTDH, TOP2B, IGF1R, ZFHX3,
BIRC6, ADAMTS9, SPATS2L, UBE2H, NCAM2, AP1AR, RAP1B, PHF20, CCDC170, COPG1, ALCAM, DNAJA1, ELP2, NEK8, EFCAB14, CSRP1, DPYD, RAPH1, BRD10, VPS13A, COP1, ZFAND3, TPD52L1, SPOPL, SLC43A2,
MMAB, TAF15, SGCG, EEF1D, LARP1, FAM174B, CST3, INSR, ANXA2, JAK1, MED13L, VPS13B, RUBCN, SLC33A1, UGCG, CENATAC, TRIM33, KIF13A, TMBIM6, USP32, ATP1B3, SAP30BP, EPB41L1, VMP1, ANK3,
KDELR1, GDF15, LRP10, SLC24A3, ALDH6A1, RCL1, EEIG2, NCKAP5, IQCN, LAMA4, ACER2, MREG, PARD3B, H2AC6, PLD3, FOXO3, WWP1, SPTBN1, RIC1, UBN1, PEX14, SLC35F5, RAD23B, NPEPPS, SHTN1,
PPP3CB, ZMYM2, KIAA1217, CFLAR, TAF2, JMY, TNFRSF11B, YIPF4, ABHD2, ERCC1, CTBP2, GBE1, CLIC4, RAB3GAP1, VPS8, MYH9, SF3B1, SVIL, DCAF5, MBTD1, NOCT, GREB1L, CYFIP1, SPTSSB, SPAST,
HS6ST3, TJP1, RAP1GDS1, MIDEAS, FHIP1A, IRS1, ARFGEF2, SLC7A2, EEIG1, MYL12A, TFF1, ITFG2, SPATA20, SH3BP5, DCDC2, EPN2, RBL2, COBL, GAN, LITAF, FLNB, IMMT, PARP4, SNX3, ZNF609,
PARD6B, ZNF706, KPNA4, ITGB5, UGDH, H2BC5, ZNF791, ATOSA, FUT8, SOS1, OVOL2, AK1, MECP2, SPINT2, MBTPS2, SERINC3, CTNND1, WDFY3, RPL37, HOOK3, ENTREP1, LONRF2, FARP1, CHST15, KDM5B,
GNB1, SLC38A2, ARFGEF1, DHX36, AKAP9, ABHD18, MDM2, FHIT, ERGIC1, OPHN1, CD55, NLK, RFX7, ANKS1A, MTMR3, FARP2, MAN1A1, RDX, TOB1, NFAT5, RHPN2, TMEM123, ZCCHC8, CHD6, SPATA7,
PDCD4, PGR, ATP6V1A, TNRC6B, ATP2C1, ZNF516, ZNF217, STX12, UST, BCKDHB, ZCCHC7, ERN1, ITFG1, LCOR, HNRNPLL, THSD4, CDK13, SLC6A14, RBFOX2, EZR, SLC4A10, LPP, ITPKC, GLCCI1, ZNF782,
TLE1, LMBRD1, GPRC5A, TRIM37, ERC2, SESN1, TRAPPC9, TTC17, PCYOX1, GFPT1, ACBD3, MARK2, FAM120C, NXNL2, HM13, FMN1, KIF1C, ELF3, ARID1B, SEPTIN9, GOLGA4, KAT6B, SPTAN1, IDI1, CSTPP1,
ATP2A3, CMYA5, TBC1D5, CDK19, SLC13A3, BAG1, ASH1L, PKIB, SLC19A2, IRF2BP2, PSD3, TSC22D2, FNBP4, COX6C, UBE3A, ARID2, RPS6KB1, ADAMTS19, ABCA12, EIF4G3, RNF115, SLC39A6, GPR160

Down-regulated or lower (500):
AARS1, ABCC3, ACTG1, ACTN1, ADAR, ADCY1, ADIPOR2, ADNP, AGO2, AGR2, AMIGO2, ANKIB1, ANKRD11, ANKS1B, ANO10, ANO6, ANP32B, APBB2, AREG, ARHGAP11B, ARHGAP35, ARL15, ARL6IP1, ARTN, ASAP1,
ASPM, ATAD2, ATP11C, ATP1B1, ATP6AP1, ATP8A2, ATRAID, BARD1, BAZ1A, BDP1, BLM, BMP7, BPTF, BRCA1, BRCA2, BRI3BP, BRIP1, BSG, BZW2, CA12, CABLES1, CADPS2, CALM1, CALR, CALU,
CANX, CAPZB, CASK, CBL, CBX1, CBX5, CCDC7, CCM2, CCND1, CCNI, CCT3, CDC42SE2, CDT1, CDV3, CDYL, CENPP, CEP128, CEP350, CFDP1, CHD4, CHD7, CHD8, CHLSN, CHRNA5, CHSY1,
CLASP1, CMSS1, COBLL1, COL18A1, COMMD1, COX7C, COX8A, CPA6, CRKL, CSDE1, CSE1L, CSNK2A2, CXXC5, CYB5B, CYRIB, DAAM1, DAG1, DDHD1, DENND1A, DENND1B, DGKH, DHCR24, DHDDS, DHTKD1, DHX9,
DIAPH1, DIDO1, DLG1, DLGAP3, DNMT1, DPH6, DTD1, DYNC1H1, DYNC2I2, E2F3, ECE1, EEA1, EEF1A2, EEF2, EIF1, EIF2AK2, EIF3A, EIF3E, EIF3H, EIF4G1, ELOVL6, EMC10, EMP2, ENO1, EPCAM,
ERBB4, ERC1, ESRP1, EXT1, EYA2, FAF1, FAM120A, FANCA, FANCD2, FANCI, FARSA, FASN, FBXW11, FCHSD2, FDPS, FIS1, FLNA, FOXK2, FOXP1, FOXRED2, FTO, FUCA2, FUS, GAPDH, GAPVD1,
GATA3, GATAD2A, GFRA1, GIGYF2, GINS1, GLG1, GMPS, GNAQ, GNAS, GNPDA1, GPATCH2L, GPATCH8, GRB2, GRHL2, GSE1, GSTCD, H2AJ, H2AZ1, H3-3B, HACD2, HCFC1, HDGF, HDGFL3, HDLBP, HECTD1,
HECTD4, HELLS, HIP1, HLTF, HMGB1, HNRNPA1, HNRNPA2B1, HNRNPAB, HNRNPC, HNRNPU, HOOK2, HS3ST3A1, HSP90AA1, HSP90AB1, HSP90B1, HSPA5, HSPB1, HSPD1, HUWE1, IFI27, IFI6, IGFBP5, IMMP2L, INPP4B, IPO9,
ITPK1, JARID2, KANSL1, KDM2A, KDM6A, KHDRBS1, KIF20B, KNTC1, KPNA2, KPNB1, KRT18, KRT19, KRT8, KRT80, KYNU, LAMP2, LATS1, LDLRAD4, LGALS12, LIMS1, LLGL2, LNPEP, LOC112694756, LRIF1, LRP1B,
LUC7L, LY6E, MACF1, MACROD2, MACROH2A1, MALRD1, MAP3K20, MAP4, MAST2, MAST4, MAVS, MCM10, MCM7, MDN1, MED13, MGA, MGMT, MGP, MIS18BP1, MKI67, MPP2, MRTFA, MSH2, MTCL2, MTHFD1L,
MUSK, MYBL2, MYO10, MYO19, NAA35, NACA, NCAPD2, NCAPG2, NEBL, NEO1, NFATC2IP, NHSL1, NIPSNAP2, NOP56, NOP58, NOTCH2, NPM1, NPNT, NR2F2, NR6A1, NRBP1, NRCAM, NRP1, NSD2, NTN1,
NUCKS1, NUP153, NUP160, NUP188, NUP210, NUP98, OAZ1, OGDH, OSBPL1A, OSBPL8, P4HB, PABPC1, PACS1, PACS2, PACSIN2, PARD3, PBX3, PCDH7, PCED1B, PCSK6, PDIA4, PDXK, PFN1, PHIP, PICALM,
PIK3R1, PITPNA, PITPNB, PKM, PLCB1, PLCG1, PLK2, PLOD3, PLXDC2, PMEPA1, POLA2, POLK, POTEF, PPDPF, PPIB, PPM1E, PPM1G, PPM1H, PRDX5, PRIM2, PRKCA, PRKDC, PROSER2, PRPF3, PRR11,
PRRC2B, PRRC2C, PSMC6, PSMD12, PSMD6, PTMA, PTMS, PTPN1, PTPN11, PTPRA, PTPRF, PTPRJ, PTPRS, PTTG1IP, PUS7, RAB14, RABGAP1L, RAD51B, RALY, RAPGEF1, RASAL2, RBL1, RBM15, RBM39, RBPMS,
RCOR1, RFWD3, RHOBTB3, RNF213, RPL13A, RPL27A, RPL28, RPL30, RPL31, RPL37A, RPL39, RPL4, RPL6, RPL7A, RPL7L1, RPL8, RPLP0, RPLP1, RPN1, RPS12, RPS18, RPS2, RPS21, RPS29, RPS3,
RPS5, RPS6, RPS8, RPTOR, RRBP1, RSL1D1, S100A11, SAMD4B, SAPCD2, SCAI, SCD, SCMH1, SCUBE2, SDK1, SEMA3C, SERF2, SERINC5, SERPINA3, SET, SETD2, SETD3, SF3B3, SFMBT2, SH3D19, SHANK2,
SHISA9, SIDT1, SIL1, SIPA1L1, SKA2, SLC1A5, SLC25A5, SLC39A11, SLC4A7, SLC9A7, SLF2, SMAD3, SMC4, SMCHD1, SMG6, SMIM44, SMYD3, SND1, SON, SPIDR, SPIRE1, SPNS1, SREBF1, SRPK1, SRPK2,
SRRM2, SRSF4, SRSF9, SSR4, ST8SIA6, STMN1, STX6, STXBP5, SUGP2, SULF2, SUMF1, SUMF2, SUPT20H, SYAP1, SYNE2, SYNGR2, TANC2, TAPBP, TASP1, TCF25, TCF7L2, TEX2, THBS1, THRAP3, THRB,
TIAM1, TK1, TMCC1, TMEM64, TMEM87B, TMSB10, TMTC2, TNPO1, TOP6BL, TOR1B, TP53, TPI1, TPR, TPX2, TRIO, TRIP11, TTC28, TTC3, TTF2, TUBA1B, TUBB, TUBB4B, TUBD1, TXN2, TYW1,
UACA, UBA52, UGGT1, URI1, UTRN, VAPB, VDAC2, VKORC1, VPS72, VRK1, WDHD1, WDR62, WWOX, XPO1, XPO4, XPO6, XPOT, YWHAB, ZC3H18, ZMYND8, ZNF106, ZNF292, ZNF638, ZNF83, ZRANB3
